Organism: Homo sapiens
Source: Harmonizome dataset Tahoe Therapeutics Tahoe 100M Perturbation Atlas
Set type: drug perturbation
Association: gene-drug perturbation associations by differential expression of gene following drug perturbation
Measurement: gene expression by RNA-seq

Increased expression (100):
AKAP12, TRIO, CXCL8, ERRFI1, DCBLD2, ABL2, SAMD4A, ANKRD1, STC2, CANX, HSP90AA1, KCNMA1, GBE1, HIVEP2, RASAL2, MAP1B, HSP90B1, ASPH, MYOF, ZSWIM6, APBB2, GRB10, ITGA2, FLNA, PLOD2,
LOXL2, APLP2, EGFR, FAT1, S100A10, SLC35F3, CRIM1, SMAD3, SLC5A3, NT5E, DST, PRSS23, CAPN2, FRMD6, AHNAK, TPM3, ACTG1, FAM13A, ERBIN, PLEC, MYH9, RUNX1, BASP1, PALM2AKAP2, HSPA8,
NFE2L1, AKAP13, LIMCH1, RPL3, TMEM156, MCL1, FAM107B, CTBP2, CREB5, MITF, LYST, DDAH1, CSGALNACT2, DOCK5, HERC4, CCND1, ATP2B4, PSD3, ATXN1, PPP1R15A, AHNAK2, MYL12A, MRPS6, DTNA, POTEF,
SRGAP1, MANF, FLNB, ETS1, STK10, ATP2B1, QSOX1, THSD4, GPR39, MACF1, IGF2BP2, RABGEF1, HYOU1, INTS6, PDIA4, LAMC1, ITPR2, FOSL1, HSPA9, ANTXR2, HMGA2, APP, UHMK1, NALF1, RND3

Decreased expression (100):
- CYP1B1 (cytochrome P450 family 1 subfamily B member 1)
- PTGS2 (prostaglandin-endoperoxide synthase 2)
- FN1 (fibronectin 1)
- GAPDH (glyceraldehyde-3-phosphate dehydrogenase)
- NRG1 (neuregulin 1)
- PTMA (prothymosin alpha)
- TMSB10 (thymosin beta 10)
- GLIS3 (GLIS family zinc finger 3)
- NAMPT (nicotinamide phosphoribosyltransferase)
- FTL (ferritin light chain)
- ITGA1 (integrin subunit alpha 1)
- HIF1A (hypoxia inducible factor 1 subunit alpha)
- P4HB (prolyl 4-hydroxylase subunit beta)
- TPR (translocated promoter region, nuclear basket protein)
- RUNX2 (RUNX family transcription factor 2)
- NUCKS1 (nuclear casein kinase and cyclin dependent kinase substrate 1)
- SCD (stearoyl-CoA desaturase)
- ETV6 (ETS variant transcription factor 6)
- ETV1 (ETS variant transcription factor 1)
- AHR (aryl hydrocarbon receptor)
- NRP1 (neuropilin 1)
- IFI27 (interferon alpha inducible protein 27)
- LOC102724023 (glutamine amidotransferase class 1 domain containing 3B)
- MBD5 (methyl-CpG binding domain protein 5)
- ARL6IP1 (ARL6 interacting reticulophagy regulator 1)
- SMOX (spermine oxidase)
- ZFP36L1 (ZFP36 like 1 zinc finger CCCH-type)
- HMGB3 (high mobility group box 3)
- DPYD (dihydropyrimidine dehydrogenase)
- HLA-B (major histocompatibility complex, class I, B)
- RPS21 (ribosomal protein S21)
- RPL31 (ribosomal protein L31)
- GPCPD1 (glycerophosphocholine phosphodiesterase 1)
- SEC31A (SEC31 homolog A, COPII component)
- PUM2 (pumilio RNA binding family member 2)
- RPS6 (ribosomal protein S6)
- B4GALT5 (beta-1,4-galactosyltransferase 5)
- CD44 (CD44 molecule (IN blood group))
- SOS1 (SOS Ras/Rac guanine nucleotide exchange factor 1)
- VMP1 (vacuole membrane protein 1)
- RPL35A (ribosomal protein L35a)
- VIM (vimentin)
- UBE2K (ubiquitin conjugating enzyme E2 K)
- B2M (beta-2-microglobulin)
- AOPEP (aminopeptidase O (putative))
- ZC3HAV1 (zinc finger CCCH-type containing, antiviral 1)
- S100A6 (S100 calcium binding protein A6)
- SQSTM1 (sequestosome 1)
- HNRNPH1 (heterogeneous nuclear ribonucleoprotein H1)
- TUBB4B (tubulin beta 4B class IVb)
- AHRR (aryl hydrocarbon receptor repressor)
- SOD2 (superoxide dismutase 2)
- NPEPPS (aminopeptidase puromycin sensitive)
- ARF4 (ARF GTPase 4)
- BIRC6 (baculoviral IAP repeat containing 6)
- USP34 (ubiquitin specific peptidase 34)
- PGK1 (phosphoglycerate kinase 1)
- ADD3 (adducin 3)
- UBR5 (ubiquitin protein ligase E3 component n-recognin 5)
- RPL11 (ribosomal protein L11)
- SOX4 (SRY-box transcription factor 4)
- PDE4D (phosphodiesterase 4D)
- TM9SF3 (transmembrane 9 superfamily member 3)
- SYT1 (synaptotagmin 1)
- PABPC1 (poly(A) binding protein cytoplasmic 1)
- ARID4B (AT-rich interaction domain 4B)
- ABCA1 (ATP binding cassette subfamily A member 1)
- RPL37A (ribosomal protein L37a)
- TOP2A (DNA topoisomerase II alpha)
- RPS24 (ribosomal protein S24)
- RAB1A (RAB1A, member RAS oncogene family)
- FMN1 (formin 1)
- NCOA7 (nuclear receptor coactivator 7)
- OSMR (oncostatin M receptor)
- IER3 (immediate early response 3)
- SLC44A1 (solute carrier family 44 member 1)
- CLTC (clathrin heavy chain)
- CENPF (centromere protein F)
- RBM25 (RNA binding motif protein 25)
- ZMYND8 (zinc finger MYND-type containing 8)
- RBM47 (RNA binding motif protein 47)
- STAU1 (staufen double-stranded RNA binding protein 1)
- VCL (vinculin)
- KDM3A (lysine demethylase 3A)
- RPS8 (ribosomal protein S8)
- AKAP9 (A-kinase anchoring protein 9)
- CDK13 (cyclin dependent kinase 13)
- MARCHF6 (membrane associated ring-CH-type finger 6)
- SPAG9 (sperm associated antigen 9)
- RPL26 (ribosomal protein L26)
- COPA (coat protein complex I subunit alpha)
- SCLT1 (sodium channel and clathrin linker 1)
- RBM39 (RNA binding motif protein 39)
- TBL1XR1 (TBL1X/Y related 1)
- AP3B1 (adaptor related protein complex 3 subunit beta 1)
- PTPN12 (protein tyrosine phosphatase non-receptor type 12)
- TUBB (tubulin beta class I)
- TXNRD1 (thioredoxin reductase 1)
- RPS27A (ribosomal protein S27a)
- LY6E (lymphocyte antigen 6 family member E)

Gene list: vincristine_SW 900
vincristine perturbation in SW 900 cell line (Tahoe Therapeutics)
